Organism: Homo sapiens
Source: Enrichr library LINCS L1000 Chem Pert
Set type: genes differentially expressed after treatment with a drug or compound
Resource: https://clue.io/

Up-regulated or higher (65):
KCNJ12, COPZ2, BSPRY, ZNF586, TCERG1, TAF6, CD81, RFC5, SH3BP5, CXCL11, BET1, HSPH1, PPIA, NPAS2, CALU, XPO7, PTK2B, HMBS, ARL4C, CDC40, NOX4, ARHGAP25, DHRS2, DICER1, ERLIN1,
HLF, HOMER2, PHGDH, ERGIC3, B3GALT1, CDHR1, NR0B2, HLTF, CACYBP, GPC1, NREP, CCND1, MELK, APOE, NR0B1, GOLGA2, ARPC2, OLFML2B, SYNGR3, DTL, RITA1, IFNGR1, DSG2, APOBEC3G, FAM53B,
HSP90B1, FZD9, ADH5, NVL, IL6ST, NPM1, CREB1, HEBP1, CIB2, CLN3, PREPL, AKAP8L, CTTN, CEP97, AURKA

Down-regulated or lower (52):
COCH, TRPM3, TLE6, DNAJC16, PTPRK, ARHGAP28, PPIL2, REEP4, AOAH, ADGRG1, CCKBR, CCDC7, NALF2, BTBD3, CPA2, LINC01565, EFHD1, CDC14B, NPEPL1, RECK, MMP1, SNHG20, KCNS3, ATP6V1C1, ACRV1,
COPA, ARTN, PPP1R17, RREB1, ATXN7L1, ASMT, CCDC81, CXCR4, LSR, GNL3L, BABAM2, TBPL1, TMEM230, APMAP, KPLCE, NT5DC2, DYNLL1, EPB41L1, ELK1, SRCAP, NUS1P3, ASIC2, TBC1D31, PKLR, SPAG7,
WIPF2, PIK3R3

Gene list: CPC006 DV90 6H-bo2 (inhibits rad51)-40.0
